# CPC005 A375 6H-triamcinolone-10.0

Organism: Homo sapiens
Source: Enrichr library LINCS L1000 Chem Pert
Set type: genes differentially expressed after treatment with a drug or compound
Resource: https://clue.io/

Up-regulated or higher (50):
- ADRA2B (adrenoceptor alpha 2B)
- IFT122 (intraflagellar transport 122)
- EEF1D (eukaryotic translation elongation factor 1 delta)
- ZNF821 (zinc finger protein 821)
- IMPG1 (interphotoreceptor matrix proteoglycan 1)
- CYP2R1 (cytochrome P450 family 2 subfamily R member 1)
- PPP1R17 (protein phosphatase 1 regulatory subunit 17)
- ASGR2 (asialoglycoprotein receptor 2)
- APOBEC3A (apolipoprotein B mRNA editing enzyme catalytic subunit 3A)
- CD81 (CD81 molecule)
- AURKA (aurora kinase A)
- ASMT (acetylserotonin O-methyltransferase)
- PLXNA1 (plexin A1)
- IFT74 (intraflagellar transport 74)
- CYP1A2 (cytochrome P450 family 1 subfamily A member 2)
- ANKRD12 (ankyrin repeat domain 12)
- ARID5B (AT-rich interaction domain 5B)
- BEND5 (BEN domain containing 5)
- IDH1 (isocitrate dehydrogenase (NADP(+)) 1)
- APOC4 (apolipoprotein C4)
- DNAJC22 (DnaJ heat shock protein family (Hsp40) member C22)
- ANGEL2 (angel homolog 2)
- APEH (acylaminoacyl-peptide hydrolase)
- CENPM (centromere protein M)
- FAM184A (family with sequence similarity 184 member A)
- ART3 (ADP-ribosyltransferase 3 (inactive))
- ARHGAP22 (Rho GTPase activating protein 22)
- AGRN (agrin)
- CLTB (clathrin light chain B)
- COPZ1 (coat protein complex I subunit zeta 1)
- EBP (EBP cholestenol delta-isomerase)
- CNPY3 (canopy FGF signaling regulator 3)
- UTP25 (UTP25 small subunit processome component)
- CAPN10 (calpain 10)
- AKAP9 (A-kinase anchoring protein 9)
- ETF1 (eukaryotic translation termination factor 1)
- IDH2 (isocitrate dehydrogenase (NADP(+)) 2)
- AKT3 (AKT serine/threonine kinase 3)
- COCH (cochlin)
- BRCA2 (BRCA2 DNA repair associated)
- CDC14B (cell division cycle 14B)
- DDX17 (DEAD-box helicase 17)
- CYP3A43 (cytochrome P450 family 3 subfamily A member 43)
- HES1 (hes family bHLH transcription factor 1)
- ERGIC3 (ERGIC and golgi 3)
- PCM1 (pericentriolar material 1)
- ENPP1 (ectonucleotide pyrophosphatase/phosphodiesterase 1)
- GCAT (glycine C-acetyltransferase)
- GLP1R (glucagon like peptide 1 receptor)
- ADCY9 (adenylate cyclase 9)

Down-regulated or lower (24):
- ADRB2 (adrenoceptor beta 2)
- ANK2 (ankyrin 2)
- BCKDHB (branched chain keto acid dehydrogenase E1 subunit beta)
- CACNB2 (calcium voltage-gated channel auxiliary subunit beta 2)
- CAPRIN1 (cell cycle associated protein 1)
- COQ8A (coenzyme Q8A)
- CYLD (CYLD lysine 63 deubiquitinase)
- DTL (denticleless E3 ubiquitin protein ligase adapter)
- DYNLT3 (dynein light chain Tctex-type 3)
- DYRK1B (dual specificity tyrosine phosphorylation regulated kinase 1B)
- GNA11 (G protein subunit alpha 11)
- GNA15 (G protein subunit alpha 15)
- HOXB8 (homeobox B8)
- IGFBP1 (insulin like growth factor binding protein 1)
- IL6ST (interleukin 6 cytokine family signal transducer)
- JPT2 (Jupiter microtubule associated homolog 2)
- LEPR (leptin receptor)
- LHX1 (LIM homeobox 1)
- MAST2 (microtubule associated serine/threonine kinase 2)
- MPP3 (MAGUK p55 scaffold protein 3)
- TBC1D9 (TBC1 domain family member 9)
- TFCP2 (transcription factor CP2)
- TM4SF1 (transmembrane 4 L six family member 1)
- TRAM2 (translocation associated membrane protein 2)
